Organism: Homo sapiens
Source: Harmonizome dataset LINCS L1000 CMAP CRISPR Knockout Consensus Signatures
Set type: gene perturbation
Association: gene-gene associations by differential expression of gene A following perturbation of gene B
Measurement: gene expression by L1000 assay

Increased expression (249):
EPHB2 PCCB TFF3 EIF1AY ALCAM STEAP1 JCHAIN HLA-DRA WFDC2 UBE2E3 COL1A2 GALC RPS4Y1 CDC25B CHN1 CSGALNACT1 SRGN PDE4B ERAP2 PRPF4 SLC22A4 CD86 ACP3 PIP5K1B HLA-DRB1
TFF1 EVI2A SORD SNAP25 MNDA COL4A5 BCL2A1 TST NAT1 CCNB2 SH3YL1 NT5E ARNT2 GPR65 DPEP1 CETN2 PPP3CA GCA LAGE3 BMP4 FERMT1 BIRC3 CST7 HSD11B2 RNF144A
NCF4 MMP12 CTSS ENTPD1 XK TMEM158 MMP3 CD74 CDC20 TMEM106B DEFA5 PLAT PLGRKT DCXR MLPH CPOX APOBEC3B WT1 OLFM4 PLN CYRIA SAMSN1 HBB KDM5D LY75
HOXB7 PRKCA PSIP1 NR4A2 MUC16 REG3A KRT20 HDAC4 PRR15L CXCL1 AOC1 DEFA6 WIPF1 MGAM SLC39A8 GZMA RCBTB2 PCTP NTS GGH LGALS3 RGCC ST6GALNAC2 HLA-DPA1 EREG
PON2 SVIL RNASE6 LSM5 HAT1 ARL3 CCL4 FCGR2B QPCT NBL1 CDC42EP3 KYNU SQOR ANPEP EFNB2 BTK APOBEC3G SELENBP1 ALOX5 FABP6 ACSF2 S100A12 TOX3 LTBP1 CALML4
GPD1L HEPH ADAMDEC1 FXYD3 CD48 FGFR2 PTGER2 SLAMF7 MAMLD1 STOML2 FCN1 RIN2 RESF1 RNF43 SLC16A1 KAT2B TOB1 MME EAPP ADI1 SAMM50 CLEC4A SERPINA1 CCNF BIK
DLGAP5 CLC ALOX5AP CAV1 PCGF2 PDE4D FABP1 KLK8 MRPS16 CLCA1 MYO1C ATRAID GBP1 RAD51C ALDH3A1 LY96 CYTIP ZBTB18 PSMB9 EAF2 TMX4 IARS2 PCNA LRIG1 PAGE4
TRIB2 IL15 ITGB3BP DIAPH2 CD96 ACSM3 FOSL2 IL7R GAD1 ATP2B1 CD38 BACE2 FUT8 SPINT2 COQ2 REG1A SUCLG2 FZD5 PARM1 DIP2C CLEC11A PER3 NUP37 FBXL5 CXCL5
DEFB1 ACOT7 MYO5C SKIC8 RPA3 SLC5A6 CYBRD1 NFE2L3 LYZ BANK1 PLCB1 JAG1 PRPS2 MAD2L1 XCL1 GZMB RCAN1 SLC7A7 IVNS1ABP MYRF CCR2 MILR1 AIM2 HOXB6 SH3BGRL
PDZRN3 ACP5 EGR3 RRM2 MARCHF8 TLR4 ENO2 CASP1 NR3C1 CYBB AQP9 RLN1 UGT2B17 TP53I3 TPBG MAP2K6 KHK CCL5 NAAA EPHX2 TOR3A THBD SLC4A1 GYPC

Decreased expression (249):
GNAS, DNAJA3, GAL, PROM1, SLPI, TIMP3, AKR1C2, HSPA1A, SPINK2, PHACTR2, DYNLL1, MBL2, HOPX, NEAT1, SLC38A1, LCP1, FN1, CRYAB, PLIN2, GPX3, TIMM22, PEG10, DSP, CHIC2, PLAAT3,
PERP, PKD1P1, KLF6, HSPB8, TUBB2B, TACSTD2, TUBB6, AQP1, WASL, SERPINB5, AKR1C1, COL2A1, FRS2, ARMCX3, FABP4, MYO6, CGA, CCNA2, PITX3, SPRR3, DCLK1, SEPTIN6, STC2, RETREG1, ASS1,
MCM2, CLEC3B, DEPP1, CARMIL1, CP, TFPI, SIRT3, POLR2D, ANXA10, MARK1, OBSL1, NPIPA1, MAB21L1, MAP7, CTSD, RFTN1, BEX4, XIC, ABLIM1, MYC, PXDN, LAMB1, MEOX2, ADH1B, SLCO4A1,
LY6E, NEFM, ASNS, OXTR, ADM, PLA2G2A, C3, REEP1, ABCA8, CRISP3, BEX1, CLDN4, FAM30A, FHL1, KIF5B, GABRP, PPL, LDHA, UGCG, SLC6A14, KRT5, ADCY9, KRT19, FGG, GTPBP2,
HMOX1, BAALC, MSX1, DNM1L, SFTPB, STK26, SFTPA2, SQSTM1, LHFPL6, CALR, KRT17, DHRS2, PRDX1, HEY1, H2AZ2, SIKE1, ADIPOQ, CALCA, DDAH1, DDX21, G0S2, TXNRD1, CTSL, BHMT2, FXYD5,
C4BPA, SOX11, MXRA7, ZNF165, MFAP3L, FMO2, NOTCH1, TMEM41B, ANKRD11, SOWAHC, AMIGO2, SCD5, TMED5, NPR3, KRT7, ZNF415, TIMP1, HOXC6, TPST1, ADGRG6, EFNA1, AMOTL2, TCAF1, VPS4B, DKK1,
ALB, LIMCH1, PAPSS2, ZFHX4, RBPMS, TRIO, ZNF281, PIEZO2, KRT6A, SPRR1B, EIF5A, PTK2B, SFRP4, NAP1L4, TNFRSF12A, THBS2, EIF4H, NGFR, FOXG1, TFPI2, SERPINH1, GSTA1, OSBPL1A, TNFRSF1A, AKR1B10,
CHI3L2, LYN, CSK, TAGLN, RGS16, NAA15, ELOVL5, KRT14, NPC1, RAP1B, PRSS8, ARHGAP29, CSRP2, ARHGEF6, TMED9, BPIFA1, JAM2, CRHBP, AGT, CCN2, MARCO, KPNB1, RET, MTCH1, DDIT3,
SPHK1, DTNA, SCAF4, TSPYL5, NUPR1, PPP1R15A, NOAZFP, EN1, SPRY4, SWAP70, COBLL1, ANGPTL4, LOX, SEC14L1, TAF9, MLLT11, TRIB3, THBS4, TENT5A, ITPKC, RALA, SGCE, DDX6, PXDC1, WDR7,
CITED1, CDO1, SMAD7, ADGRF5, IFNAR1, GAP43, NPTX2, C4BPB, ZNF117, HSP90AA1, RAP1GAP2, HSD17B2, PCBP2, PLS3, PLXND1, PMP2, MIR22HG, MACROH2A1, FCN3, SYT17, PPIF, CDIP1, YBX1, SLC20A1

Gene list: HDAC11
histone deacetylase 11. This gene encodes a class IV histone deacetylase. The encoded protein is localized to the nucleus and may be involved in regulating the expression of interleukin 10. Alternative splicing results in multiple transcript variants.[provided by RefSeq, Apr 2009] (NCBI Entrez Gene Database, 79885)
Link: https://ncbi.nlm.nih.gov/gene/79885
